CPC012 SKB 24H-BRD-K61717269-10.0
Homo sapiens, Enrichr library LINCS L1000 Chem Pert

Set type: genes differentially expressed after treatment with a drug or compound
Resource: https://clue.io/

Up-regulated or higher (35):
GHR, ASB4, CALM1, BIRC2, MMP1, ADRA1A, CRY2, TFEB, KIR2DS5, AMACR, NKAPD1, DCK, AFF1, PAX4, ATP2A3, FAIM, CDC14B, TMEM106C, ADCY9, GTF2H3, APAF1, KAZN, MPC2, ZNF589, ATP6V0E1,
GRN, ABHD2, FLJ42627, TCF3, KLHL21, ASMTL, APC2, MTCL1, PLCE1, ADAMTS8

Down-regulated or lower (21):
ARTN, TGFB1, BBLN, CD81, CPSF7, CA4, APBB2, FAT1, PDPK1, KIF17, HEG1, EML3, AKAP9, DENR, IFNA14, BAD, GM2A, UTP14A, HDAC6, BNIP3L, ANKRA2
